Organism: Homo sapiens
Source: Harmonizome dataset LINCS L1000 CMAP Chemical Perturbation Consensus Signatures
Set type: small molecule perturbation
Association: gene-small molecule associations by differential expression of gene following small molecule perturbation
Measurement: gene expression by L1000 assay

Increased expression (1):
- TUBB6 (tubulin beta 6 class V)

Decreased expression (8):
- GPATCH8 (G-patch domain containing 8)
- PRKCH (protein kinase C eta)
- NR3C1 (nuclear receptor subfamily 3 group C member 1)
- NKX2-1 (NK2 homeobox 1)
- SNAP25 (synaptosome associated protein 25)
- E2F2 (E2F transcription factor 2)
- RALB (RAS like proto-oncogene B)
- PPP1R13B (protein phosphatase 1 regulatory subunit 13B)

Gene set: BRD-K72518197
